Set: Cortex RNA M19 Module (Lightyellow) PMID26900923
Species: Homo sapiens
Database: Enrichr library HDSigDB Human 2021
Study: PMID:26900923
Set type: gene signatures collected for Huntington's disease research
Resource: https://www.hdinhd.org/

Genes (382):
AACS, ABCC8, ABCF1, ABHD14A, ACAP3, ACD, ADAP1, ADGRA2, ADGRL1, AHDC1, AMH, ANKRD13B, ANKRD27, ANKRD54, ANKS3, ANKS6, AP3B2, ARAP3, ARHGAP23, ARHGAP39, ARHGAP45, ARHGEF17, ARHGEF18, ARHGEF4, ARVCF,
ATAD3A, ATAD3B, ATAD3C, ATG16L2, ATG4D, ATG9A, AXIN1, B4GALNT1, B4GALT3, BAG3, BCAR1, BCAT2, BCL2L2, BCL9L, BICDL1, BRSK2, BUD23, CABP1, CAMTA2, CAPN10, CCDC184, CCDC28B, CCDC88C, CCDC97, CCM2,
CCNL2, CDAN1, CDR2L, CELSR2, CHD5, CHRD, CIZ1, CLIP2, CLPB, CNOT3, CNTN2, CNTNAP1, COG1, COG8, CRAT, CSK, CSNK1E, CXXC1, DAB2IP, DAXX, DBN1, DCAKD, DDA1, DDX23, DDX27,
DEDD2, DHX16, DLGAP4, DLK2, DNAAF5, DNLZ, DPH2, DTX2, DUS1L, E4F1, EGR4, EHD2, EIF2D, ELAVL3, ELFN1, ELFN2, ENG, ENTR1, EPHB2, EPOP, ERCC1, EXOC7, FAAP100, FAM53C, FARSA,
FASN, FBRS, FBXL14, FBXL19, FBXW8, FCSK, FEZF2, FGD1, FGFR1, FLCN, FLII, FOXO4, FOXO6, FSCN1, FURIN, FXR2, GAL3ST3, GALNT2, GATAD2A, GFOD2, GGT7, GIT1, GLS2, GMIP, GPC1,
GPR162, GPR4, GPT, GRAMD1A, GRK2, GTPBP1, GTPBP2, HDAC5, HES1, HEXIM1, HGS, HPS4, HR, HSPBAP1, IFRD2, INO80E, IP6K1, IQCE, IRF2BPL, ISLR2, KAT2A, KCNAB2, KCNK3, KCTD10, KHSRP,
KIAA0930, KIAA2013, KLF16, KLF2, KRI1, LIME1, LIMK1, LIMK2, LIN37, LMNB2, LRRC8A, LRRN2, LRWD1, LSG1, LZTR1, MAFG, MAPK8IP3, MARCHF4, MARK2, MED26, MEN1, MFSD12, MIGA2, MINK1, MKNK2,
MLLT1, MNT, MOB2, MOGS, MON1A, MRTFA, MTA2, MXD4, MYO18A, MYO1C, N4BP3, NACC1, NCK2, NCOR2, NEFL, NEUROD2, NFIC, NFIX, NFKB1, NFKB2, NHSL3, NLE1, NOB1, NOS3, NOVA2,
NR1H3, NRG2, NT5C1A, NUCB1, NUMBL, OTUD5, P2RY6, P3H1, PAGR1, PANK4, PAXIP1, PCNX2, PCYT2, PDGFA, PFAS, PFKFB4, PHLDA1, PHRF1, PIGS, PIP5K1C, PITPNM2, PLEKHA6, PLEKHG5, PLOD3, PLXNA1,
POFUT2, POLG, POU3F3, POU6F1, PPARD, PPP1R18, PPP1R37, PPT2, PREX1, PRKCSH, PROX2, PRPSAP1, PTPN23, PTPRD, PTPRF, PTPRN, PTPRN2, PTPRU, PXDC1, QTRT1, RAB26, RAB40C, RALGDS, RAP1GAP, RASAL3,
RASL10A, RBM10, RBM14, RBM14-RBM4, RBM15B, RBM19, RCC2, RELB, RGS16, RHBDF1, RHOT2, RNF112, RNF166, RNF25, RNF39, RNF40, RNF41, RNF44, RRBP1, RRP7A, RRP7BP, RTN4R, RTN4RL2, RXRA, SAFB,
SAMD4B, SDK2, SEC14L5, SEMA4D, SEZ6L2, SH2B1, SH2B3, SH3BP4, SH3BP5L, SH3GL1, SHANK2, SIN3B, SKI, SLC12A4, SLC12A5, SLC25A19, SLC27A4, SLC29A2, SLC35A4, SLC38A12, SLC39A7, SLC45A4, SLC52A3, SLC6A7, SMARCA4,
SMARCC2, SMTN, SNPH, SNRK, SOX13, SOX18, SOX21, SPAG4, SPATA2, SPINDOC, SRC, SREBF2, SRRM3, SRRT, SSH3, SSTR4, ST3GAL2, ST6GALNAC4, STARD3, STAT6, SYVN1, SZRD1, TAOK2, TBC1D10A, TBC1D13,
TCOF1, TEX261, TGFB1I1, TIPE2, TJAP1, TLE1, TLNRD1, TMEM109, TMEM119, TMEM151B, TMEM198, TMEM214, TMEM63C, TNS2, TPTEP2-CSNK1E, TRAF7, TREX1, TRIM47, TRIM65, TRIM8, TRPV2, TTBK1, TTLL12, TTYH3, TWF2,
TXNDC11, UBAP2, UBE3B, UBQLN4, ULK1, UNC5A, UNKL, UPF1, USP19, USP21, VGF, WDR90, WDTC1, WHRN, WNT10A, WSCD2, ZBTB17, ZBTB47, ZC3H18, ZC3H3, ZCCHC14, ZDHHC18, ZDHHC7, ZFAND3, ZFHX2,
ZFPM1, ZNF251, ZNF276, ZNF444, ZNF48, ZNF598, ZSCAN2
